QSOX1
Homo sapiens, CM4AI KOLF21J CRISPRi Gene Perturbation Atlas, Harmonizome

Up-regulated genes (240):
NEUROD1, TACR2, EIF4EBP3, TUBD1, NRN1, WDR64, ADRA1A, IRAK1, CHRND, ABT1, PHF24, OR2AG1, NOTCH2NLR, NEUROD2, SFTPB, ACTR3C, NUP85, TBPL2, RIMS3, PDE7B, ARMS2, VPS4A, TSPEAR, VAT1, YIF1A,
TCP1, ACYP1, NMUR2, ZNF492, UBA3, TARP, CFAP97D2, MLLT3, MAP1S, ADRB3, PSORS1C1, SPATA31H1, AKR1B15, IRF2BP1, KLHL33, ACSM5, CTSO, ACTL10, NSMCE1, MDFI, LILRA4, TRAPPC9, RBM45, SOHLH1, BIRC5,
VSIG10L2, MUC12, SON, S100A5, STK39, MUC5B, NMRK2, C3orf80, SMIM31, RAB7B, PLIN1, VN1R2, IL25, OPCML, TFB2M, H2BW1, CYB5R3, SCN10A, EFCAB12, UGT1A6, FAM177B, CIROP, SLC44A1, DOC2B, C5orf46,
ANKRD30B, DPH7, ZMYND15, ANGPTL5, CUTA, INSYN1, KLK14, EPOR, CNPPD1, PLCZ1, MB, ANXA13, ZNG1B, GALNT9, MGAT4D, MIEF1, APCDD1L, LILRB3, NPY5R, SLC22A9, LOC124903372, MRC1, CBY2, DDX4, ANXA10,
CLUH, LSMEM1, CST6, AADACL3, AURKAIP1, DNAI2, PNMA6F, S100A1, ORM2, TNFSF8, LIPT2, GPR142, ATP13A4, PCDHB12, MIOX, PRPF40A, GPAT2, NPIPB8, CFAP107, MS4A4E, TRADD, ACP4, H2BC3, ZNF534, S100B,
SYCP2, TPSB2, LLGL1, CCNG1, TMPRSS4, CLYBL, TPRX1, MED18, PCDHB6, ATG9B, EVI2A, TYROBP, SPDYE9, VWA7, HLA-DQA2, BRDT, SYNE3, TMEM40, SVOP, RGS9, LAMP1, GPR151, MEIS1, MTMR11, MRPL53,
SMIM40, FAM209B, PCDHGB1, GALR2, ALDH8A1, GOLGA8R, CHRNB3, SIMC1, SDR9C7, DDX17, DDX53, HOXD3, SPMIP1, PPP1R2, FAT2, UCMA, ANKS4B, MROH7, NDUFS3, CHAD, SOX13, TPTE, TSSK4, EPCIP, RHOJ,
CAMKV, VMO1, TEKT3, FAM167A, SLC26A1, TMEM126B, HS6ST2, OR51I2, TNR, KRT20, RP1, TRPV6, PECAM1, GAD2, GLYCTK, RASAL3, C1orf232, ATP5MGL, ZNF831, AQP1, ACKR1, OR2A5, SIKE1, LOC728743, TAS2R3,
MAGEB17, GNG5, TAL2, NPIPA3, SP140, CD79A, WNT10B, TPH1, LMX1A, NAA30, MUC16, TMEM238L, OR6B1, KCNA5, GREP1, LY6H, CATSPERZ, DLL4, SPOCK2, FGF10, THBD, MDP1, DMBX1, BTLA, NCMAP,
C6orf58, CTSF, CASQ2, PON1, RASL10A, PARP15, SMPD3, TNFSF4, CD40, EZHIP, APOH, TMEM132B, BANF2, IBSP, GJA10
